Organism: Homo sapiens
Source: CM4AI KOLF21J CRISPRi Gene Perturbation Atlas, Harmonizome

Up-regulated genes (276):
KCTD4, GJA4, OSTN, FCMR, HLA-DQB2, LRRC55, LAMP2, CHIT1, MPPED2, ARL5C, SOX11, LRRC1, CRYBA4, CLCF1, HCRTR2, DKK2, MUC20, ARHGAP30, SBF1, AADACL3, CYTIP, DAO, LANCL3, CAMP, KCNK16,
DCST1, RBM47, RYR2, PPP1R10, PIWIL3, TMPRSS11D, GDNF, FAM221B, C10orf67, TMEM129, FAM194C, GNLY, C11orf91, CCR4, GYS2, ESPNL, PIR, CIZ1, NRCAM, AOC1, PRELID2, DNASE1L2, SAA2, GOLGA6A, CLEC19A,
CXorf49C, TMEM88, ALKAL1, NPIPA9, KIF12, PLCZ1, GABRA1, CTSS, FCRL5, AKAP12, ECEL1, ALOX12B, IFI27, CLRN1, SHBG, TRPC5OS, SCG2, CPSF4L, GRID2IP, SPDEF, ERVFRD-1, FAM90A11, CHRNB4, IGFL2, EBF3,
IL17RC, PRSS55, ASB12, GRIN2C, GABRR1, MMP3, GPR146, P2RX2, BTNL2, FOSL2, SPTA1, ZNF774, MPC1, C1orf146, SERPINE2, EVI2A, B3GNT8, NRSN1, DUSP10, DNMT3L, HRH1, ABCG2, RNF149, STOML1, QRFPR,
DNALI1, HSD17B6, MYCT1, SLC16A6, LTBP2, CIMAP2, IGSF9B, RELN, ETV2, AMIGO1, GLCCI1, ADAMTS9, SHISA7, TGM6, CYP2J2, WDR47, TMPPE, KASH5, GFPT1, AHNAK2, TF, CLEC4C, LOX, CTAGE4, FNIP2,
LRRK2, MB, S100G, ST14, ABCG4, NAP1L4, RAPGEF6, LGALS7B, TMEM45B, IGSF22, CA6, SPDYE1, OR2L2, EBF2, LMX1B, FCGBP, MSX1, KRT222, AMN, PRB3, BTC, CEACAM20, TRPM1, C1orf202, UBE2U,
TMEM151A, PTPN22, CIDEB, SPATA46, EPO, ZPBP, MYO7A, AEBP2, TRIM77, NUTM2B, MPP4, ESRP1, PCDHB1, PTH2, C11orf42, TMEM235, ZNF704, KISS1R, ZC3H12D, FGD4, GRM6, AQP8, OR52N2, LCN15, ROPN1L,
HEATR9, NACA2, DARS2, BHLHE40, TBC1D15, CAPS, NEURL4, TGFB3, CMTM1, GOLGA7B, CRYGN, SPOCD1, SMS, TCF4, OR2A12, GNAT2, CDKN2B, MOXD1, ALDH1A1, MYL10, KCNE4, WDR7, CLUL1, LRP1B, PRRT4,
COPS7B, GPR21, UPK1B, TMEM204, SEPTIN8, MOS, ZNF160, GSTT2B, LIMA1, PIWIL1, GTSE1, TMX4, SNRNP35, ZNF217, MAP3K9, PRKD1, PXDC1, SPATA6, SLC9C2, TESK1, EXOC1L, ILDR2, PMP2, DDTL, SLC9A2,
RASD2, NKX3-1, GOLGA8M, PATL2, THBD, PAIP2, SEPTIN12, DHX57, LTK, ZSCAN32, TMEM31, KCNG3, HMGCL, FAM153A, LUZP2, TEX29, ADH6, HCST, PROC, CASP4, TYROBP, ANKRD34A, WNK3, SOST, SULT6B1,
TACR2, HRH4, TBPL2, COA5, DNAJC9, FAM3D, LY6G5C, GALNT1, GOLGA6B, GPR52, LOC122526780, RAET1E, MIXL1, DMRTC1B, AMDHD1, TCEA3, SRPK2, CSAG3, PDF, RHOV, FSD2, LYVE1, GNG5B, CRYZL2P-SEC16B, TMEM132E,
PRKN

Silenced gene: TXN
